Organism: Homo sapiens
Source: Enrichr library RNAseq Automatic GEO Signatures Human
Set type: genes differentially expressed between conditions of a GEO RNA-seq study

Up-regulated or higher (250):
RAPGEFL1, CLU, EZH1, HIF3A, LRRN4CL, FHOD3, CLIC6, DOK4, CCNB1IP1, FBLN1, BMP4, CTF1, NOVA1, PAMR1, BCL11A, LPCAT2, N4BP2L1, CCND2, SCN2B, SSBP2, MMP2, CNTN1, LDB3, PTCHD1, SMAD7,
SV2A, SALL2, MASP1, RNF150, RAB37, TSPOAP1, RGN, SSPN, NLGN2, ADGRL2, COL21A1, WNT2B, SPEG, JPH4, HPSE2, TRO, DCN, WFDC1, SYNGAP1, CAVIN1, FAXDC2, MSRB3, C1S, BDH2, FCHSD2,
ADAM33, CRTC3, TGFB1I1, MRAS, RCAN2, MYLK, TBL1X, CNTNAP1, NPAS3, GDPD3, ZBTB4, FGFR1, FBXO17, ARHGAP10, PCDH18, MYOM1, EYA4, TRANK1, GSTM2, PIEZO2, EFEMP2, GDF7, PGR, PBX1, PDPN,
CLIP3, BTN3A2, ESR1, FAM107A, SH3PXD2B, TMEM200B, HIRIP3, PCDH7, KANK2, PGM5, NFATC4, CNN2, IGF2, GGT7, ZNF516, HLF, ROR2, NFASC, FKBP7, CA11, SERP2, ADCY5, CYGB, ADGRA2, PRNP,
WDR59, FLRT2, PHF1, BACH2, SYNE1, GSTM5, PBX2, SCARA3, INPP1, RIMS3, MEIS2, MXRA8, ARHGAP23, NR2F1, CMYA5, TIMP3, GALNT4, CRTAP, ATP1B2, CX3CL1, CCL11, GBP2, ACACB, ALS2CL, NUDT3,
GLI2, ITGA3, DGKA, XPC, BTN3A3, VSTM4, UBA7, PDGFRA, WNT16, SERPING1, TMEM130, CDKN1C, DACT3, CD40, FOXF1, APOBEC3C, PRRX2, DAAM2, FAIM2, AMPH, GAS7, C16orf54, STAT5B, SMOC1, ATP2B4,
SORBS1, PLCD4, TCEAL2, SMAD3, CACHD1, EHBP1L1, PDE3A, LAYN, IDS, GRIK5, DZIP1, SPART, ISL1, RBFOX2, VCL, LMOD1, DMKN, RBPMS, JMJD7-PLA2G4B, NDN, CTSK, SCPEP1, CASC3, HEPH, POLH,
MFAP4, MEIS1, CPEB1, TIMP2, SNX21, CCDC8, PRDM6, CHMP7, GYPC, HR, CELF6, LYNX1, STRIP1, NPR2, FRZB, ROBO1, ACTC1, EFS, EPM2A, FAT4, SGCB, ASB2, FYCO1, COL8A2, PLEKHH2,
BTN3A1, SRF, CHRDL1, JAM3, PCDHGC3, NAB2, AOC3, PRICKLE2, FGFR2, OLFML1, ITGA8, ARHGEF25, DHX38, EPHA7, FAT3, LINC02693, IRAG1, DENND2B, MXRA7, MYL9, ZFP36L2, CYP4F12, RNF207, KCNMB1, BHMT2,
HSPB6, DDR2, MXI1, TCF21, KCTD1, PYGM, KIT, TTC28, NR2F2, CALCOCO1, FZD7, PRRX1, CBX7, CNRIP1, MYH11, CSRP1, EVC2, CLMP, TNFSF12-TNFSF13, HIC1, DES, PKIG, MAF, TNS1, PDK2

Down-regulated or lower (250):
ABHD11, AC005776.1, ACLY, ACSM3, ADRB2, ADSL, AFDN, AIMP2, AK5, AMACR, AMMECR1, ANO7, AP1M2, AP1S1, ARHGAP8, ARPC5L, ARSD, ATP11A, ATP2C1, ATP6V0E2, ATXN10, AURKAIP1, BAIAP2L1, BCAS2P1, BEND3,
BOLA2B, BSPRY, BUB1B, BUD31, C19orf48P, C1orf116, C9orf152, CAMKK2, CCDC167, CCDC88C, CCT5, CDC20, CDCA2, CEP55, CIB1, CNPY2, COMTD1, COPB2, COX5A, COX7B, CRAT, CREB3L4, CRYBG1, CSE1L, CSPG5,
CYP2J2, DARS2, DCUN1D5, DHCR24, DHCR7, DHRSX, DIAPH3, DLG3, DNAJA4, DPP3, DTL, ELK4, ELL2, ELOVL5, EME1, EN2, ENTPD6, EPB41L4B, EPPK1, ERCC6L, ESRP1, EXO1, EZH2, EZR, FAM174B,
FASN, FDX1, FECH, FGL1, FKBP4, FOXM1, FRMPD2, FRMPD3, FZD5, GLB1L2, GMNN, GNL3, GOLGA5, GPI, GPR160, GTPBP4, H2AC25, H3P6, HEBP2, HES6, HMGB1P24, HMGCS1, HMGXB3, HMOX2, HOMER2,
HOOK1, HPN, HPX, IBTK, IDI1, IMPDH1, INSIG1, IQANK1, IRAK1, JPT2, KCTD3, KDF1, KDM5B, KIF4A, KLK15, KRT18, LAD1, LDHA, LINGO4, LRIG1, LRRC20, LRRC8E, MARCKSL1, MCAT, MDK,
MELK, MPC2, MRPS14, MRPS16, MTCH2, MTHFD2, MUC2, MYH15, MYO5C, NANS, NDUFA7, NECTIN3, NSF, ODC1, OR7E38P, ORMDL2, PAK1IP1, PATE2, PBK, PCCB, PDIA4, PDSS2, PEX10, PGAP6, PGM3,
PKMYT1, PMEPA1, PMM2, PPP1R9A, PRR5-ARHGAP8, PRRC1, PRSS8, PSMA7, PSMB7, PTPMT1, PTPRT, PXDN, PYCR1, RAB3IP, RAB6C, RABIF, REEP3, REEP6, RER1, ROPN1B, RORC, RP11-474G23.1, RP11-599B13.9, RP11-762I7.5, RP4-539M6.19,
RPL7P16, RPS9P1, RRM2, RWDD2A, SCD, SDSL, SEC14L2, SEC61B, SEC63, SERINC2, SGO1, SHANK2, SLC12A8, SLC22A23, SLC26A2, SLC39A6, SLC4A4, SLC6A20, SLIRP, SMAP1, SMCO4, SNX14, SPDEF, SPTBN2, SQLE,
SRA1, SREBF2, SRMS, ST14, STEAP1, STEAP4, STRA13, STXBP2, SYNE4, SYNJ2, TBC1D7, TBCA, TBXAS1, TC2N, TESC, TET3, THEM5, TIMM10, TIMM23, TM7SF2, TMC5, TMEM132A, TMEM178B, TMEM184A, TMEM191A,
TMEM97, TMPRSS2, TOMM5, TOP6BL, TP53I11, TPD52, TPX2, TRGJP, TRIB3, TRIM36, TSFM, TTC39A, TTK, TUBA1C, TUBA5P, UCK2, UQCR10, UQCRQ, VRK2, WNT7B, ZDHHC9, ZNF217, ZNF367, ZNF761, ZSCAN16

Gene list: Advanced Non-Castrate Docetaxel Chemotherapy GSE51005 1
Study: GSE51005
